BRD-K89638177
Homo sapiens, Harmonizome dataset LINCS L1000 CMAP Chemical Perturbation Consensus Signatures

Set type: small molecule perturbation
Association: gene-small molecule associations by differential expression of gene following small molecule perturbation
Measurement: gene expression by L1000 assay

Increased expression (248):
RPS18, USP6NL, RPS23, SLC9A6, RPS10, HECA, RPL41, CDC37L1, RPL23A, RPL7A, RPS15, ATF7IP2, MBTPS1, CENPC, B4GALT4, RNF38, DDX24, C9orf78, PRDM4, RASAL2, STK38, WDR37, ELOA, CAB39, UBAP1,
WDR48, NAP1L3, RPL21, CENPI, TSPYL1, TMEM59, SEC63, MOAP1, RNF8, EEIG1, APC, ZC3H14, AHCTF1, MSL3, HSF2, ENPP2, MTMR4, PIGA, HIVEP1, RPL31, SLC33A1, ING1, MYL7, BAG4, AARS1,
PLAG1, CYRIA, HSPB8, MBIP, SYNE2, SSH1, PITRM1, WDR47, AFG2B, RPLP0, SLC19A2, SERINC1, BTD, ALDH6A1, STX12, MAD2L1BP, PRG4, TMEM164, SUMO1, AASS, FASTKD5, BAG5, CYTH1, YOD1, PLCL2,
KIAA0232, BTAF1, NAPG, DENND1B, PLAGL2, CCNJ, KDM2A, ZNF106, BLTP3B, GCC1, PAIP2B, QKI, ENTPD7, AGTPBP1, GRB10, GTF3C4, TSPYL4, SRPK1, MAP2K1, SYT5, VPS26C, SLC18A3, CENPO, BEX1, KHDC4,
ARK2N, SECISBP2L, FIG4, DHX29, SEL1L, SOX3, ZBTB39, ARID4A, MAN1A2, RPS14, ERCC6L, CPT2, CEMIP2, KDM3A, IQGAP1, TBCC, TRIM24, OSBP, GREB1, SHOC2, MTM1, RPS24, MEF2A, LANCL2, SNIP1,
CDK5R1, WDR19, ZFC3H1, PIK3R4, PDIA5, NMNAT2, ACBD3, KLHL7, ITPKB, COBLL1, EFNA1, CHUK, RTF1, SAYSD1, BRAF, CAPN7, CEP55, CYB5R2, GPATCH8, C6orf47, KIFAP3, LMBRD1, CDC5L, OGA, NIN,
TRPM4, RIPK1, BRAP, KLHL36, MMUT, ZNF184, RBM34, EZH2, CYLD, SLC7A8, RMC1, RIT1, ACVR1B, DAAM1, SF3B4, RIOK2, KIF23, RPL9, PEBP1, LRP8, STK38L, BNIP2, PRKAA1, CAT, POLR2B,
FOXO1, SPAG5, ORC1, ISOC1, ZNF165, HEXIM1, IL1RAP, CCDC186, CRELD2, KHSRP, NMRK1, HBEGF, ATAD2B, YTHDC1, PTPN21, HAND2, FBXO21, SLC7A2, MRFAP1L1, NTRK1, CDC40, DBF4, PRP4K, VCPIP1, PLK4,
SORT1, GFPT2, RRN3, RPL37A, QRICH1, BRPF1, BHLHE40, SH3YL1, DDX5, AP1G1, BST1, CPA1, NRBF2, EFCAB11, NEO1, LCOR, RCOR1, SYK, CES1, HERC1, CDK12, BTN2A1, IL6, IQCB1, MORF4L2,
PSAT1, SUSD6, GTF2B, BDKRB1, CNOT8, FBXO3, EML1, KLK12, TRIB1, RBM15, MIR22HG, EPM2A, ZBTB1, HAUS6, EIF4EBP2, KIN, MTCH1, ZDHHC7, ZBTB14, ENOX2, ZNF222, ZC3H11A, ZCCHC14

Decreased expression (318):
NME1, FAM76A, MRPL12, MMP27, LINC00652, CTDSPL, ZBTB44, GPS1, IFNA4, SLC25A6, LGALS13, DIPK2B, TSPAN9, GRM6, PTK7, ASIC1, ARPC1B, IFNA10, FAM86C1P, TECTA, OR7C2, KIF25, CACNB4, MRPS34, OXLD1,
CHD2, TCP10L, HGS, CENPX, SNRPF, NPY6RP, OGFOD3, SDC1, TAS2R13, TRPM2, APRT, PROCR, PYCR1, LGALS1, GRM1, PGLS, MID2, BCS1L, IFNA14, POLR2E, GYPC, ACKR4, FXYD5, SLC2A4RG, F2RL3,
DCHS2, ARMC7, SLC35F6, TBC1D29P, ILK, CNTFR, ARFGAP3, HSPBP1, ZNF221, RPS6KA4, PTK6, CTDSP1, THAP4, SLC5A7, CA1, TRMT112, MRTO4, CCDC30, TFDP3, ATF6B, PPM1F, ZFP2, ASPSCR1, GRM4, MRPL23,
RHBG, ULBP1, ARHGDIA, CCR8, EPHB4, CBX8, MMP24, FAAP100, UCKL1, HEMK2, TRMU, KIRREL1, BICDL1, PYCARD, IKZF2, LY6E, RGR, LATS1, PTPA, ACVRL1, PTDSS2, HMBS, COPS6, ASMTL-AS1, MCRS1,
CPNE1, MZT2A, SRM, BMP4, PPP1R14B, GGA3, PKD1L1-AS1, NAA80, ADISSP, CYP2U1, FRMPD4, WSB1, U2AF2, TAF10, GALNT14, GATB, TPI1, WSCD2, POLM, PRMT1, MPST, PGLYRP4, DUS1L, SOX12, ZNF702P,
TRPC3, CARS2, EGLN3, CNGB3, ATP5MC2, ZIC4, SCN10A, WDR74, NPLOC4, RBCK1, ZKSCAN7, H2AX, ANXA2, SPTLC3, TMEM223, CDH7, GML, TEX13B, HTR1A, CYC1, FOXN3-AS2, IFT22, BCKDK, REXO2, TRIM5,
ATP5F1D, TUBB6, MRPL17, SLC22A14, GPR31, TRIM31, MRPL58, PMM2, OGDH, MYDGF, H2AC13, NHP2, GRINA, LAMA4, SLC39A4, SNRPE, TAS2R4, CAD, RGCC, OR7E24, CD151, OR1A1, LINC00588, SPTB, IFT46,
KAT2A, SLC12A7, OSM, ZMAT5, COPS7B, IKZF3, FAM66D, PREX2, ZFHX4, RBFA, IFNA7, TMEM63A, GNB2, IGFBP7, TRPC2, IKBKB, SIPA1, ZP2, LRRC37A4P, DTYMK, ATIC, SARS2, MRC2, KLHL29, SHARPIN,
RIC8A, RPL13P5, DLK2, HAUS7, MGAT4B, KRR1, HTR5A, INCENP, HSF1, HCFC1R1, TMEM204, PA2G4, RUSF1, HOXB1, DAB1, ATG10, PRAMEF11, B4GALT7, EFR3B, GPR15, CAPZB, ANXA2P2, TFAP4, RAB30, COX8A,
AIPL1, IFNB1, EIF5A, SLC25A22, C1orf105, GABRB2, NIT1, JHY, HTR3B, DUSP21, ORAI2, GSS, PRDM9, EIF4EBP1, RHOC, CROCCP3, GPR12, ADGRE2, QTGAL, FHL2, SLC25A10, TRIM10, CNR2, ERN1, CHRNG,
MRGBP, MPG, P4HB, DYNC2I1, MRPS11, EFNA5, TAF6, S1PR4, TNS2, TPRA1, SGSH, TSR3, OPHN1, OLA1, CSN3, GSK3A, TIMM13, NPY2R, MEGF6, TAS2R14, ARHGEF10, ALOXE3, HMGA1, SPN, NUTF2,
SLC35F2, PLA2G3, PRPF19, FBXW10B, GRIA3, KRT31, EVA1B, SEC14L3, NPBWR2, KCNJ10, MRPS12, TEX28, MED15, NABP2, ROR2, PSMB6, HSF2BP, TUBA4A, ALDOA, DOCK6, HTR1B, KCNJ3, PTGER1, EOLA2-DT, HOMER3,
ARHGEF1, TP53, MRPS16, DNAH2, COX10, PDLIM2, CDIP1, TSPAN5, WDR12, HNRNPH1, HIGD2A, PPP4C, NF2, RRP7A, PDLIM7, FGF20, TPM2, PSMB4
